Organism: Homo sapiens
Source: Enrichr library L1000 Kinase and GPCR Perturbations
Set type: genes differentially expressed after knockdown, knockout, mutation or overexpression of the named gene
Resource: https://clue.io/

Up-regulated or higher (300):
HCN4, WDR59, SNX29P2, FAM215A, RECQL5, ESS2, MED8, TNFRSF13B, BRS3, SLC22A14, PRSS23, RAB27A, HCFC1, KIR3DL3, PKDREJ, LOC100288594, GPR50, PHACTR4, BTN2A3P, AGRP, ZNF706, HBS1L, GUCY2D, PRSS53, RPS12,
PRKAB2, MATK, C8orf33, FN3K, LOC92249, FHIP2B, PSG1, KIAA1654, AMH, PRR3, ADCY1, ULK4, KIAA1614, SCAMP4, CNOT4, PARP4, PLAAT2, LOC100506571, OR1F2P, TASL, CRTC1, GOSR2, TMPRSS2, VAV1, RNF41,
CDX2, KLF15, MYH6, DHX32, RPL7, SLC49A3, MYC, CCDC40, FAM234B, BTBD18, AARS1, CCIN, CYP46A1, CCL1, LY6H, TMEM115, ZNF446, DCHS2, NOS1, APOC3, PAX4, STAT5A, PACSIN2, TBC1D29P, CD53,
G6PC2, DYNC1LI2, RPL21, SLC26A10P, KRT33B, RSRC2, PADI4, TMEM8B, YWHAH-AS1, HOXA1, KIR3DL1, CCDC9, CLDN17, RND1, OR7A10, SYT12, ZNF507, IKZF1, KCNA6, PDE7B, SUPT5H, TRIO, C14ORF56, PRX, POLL,
MAP3K10, ABCF2, KDM6B, OR2H2, NDOR1, CAB39L, ZSCAN2, NIPAL3, RBM10, RAI1, RELA, FMO6P, H3C8, NSF, CBR3, AVPR2, INSRR, HS6ST1, SLC5A7, NOCT, ATF6, MAU2, IL17A, GPR107, CBLB,
RFX1, PVT1, GRM4, S100A12, TMEM259, TSKS, GAPDHS, AGPS, ZNF226, RENBP, RNF40, PLA2G6, TRAIP, KDM4D, COPE, MTNR1B, LOC100294145, SIGLEC8, ZNF154, POFUT2, MUC3A, RPL18, CHRNA4, ZPR1P1, PRKG2,
ZKSCAN5, PCDHA2, URB1, LOC399491, PRG4, DKFZP434A062, NCS1, PLA2G10, TP53BP2, FFAR3, TUB, YME1L1, CAMK2B, PRG2, SRSF8, ADRA2B, TRIB1, IL18BP, ZNF205-AS1, H3C11, NEUROG3, KRT84, SEC31B, GPM6B, MS4A5,
INTS3, XKR8, CHRNE, PES1, ARVCF, POM121L2, UBQLN4, CRY1, CALY, TBCD, DNAH6, GPR31, SIK3, KRT83, ATP1B2, RPS6KA6, NCR2, SH2D3C, YWHAQ, FGA, WDR82, OR2J2, REPS1, SRRM2, SF3A1,
CHST5, IL18RAP, SAMD4A, RPL10, MYO1A, PCDH1, ZFP36L2, CRB1, TEX28, TRMU, NOP16, EFNA5, GATA1, TRIM52, EPO, S100A5, ASCL3, VRK3, LGALS13, CDX4, LOC145678, PLEC, DCAF16, YJU2B, TMEM120B,
GCLC, HTR4, PTPRS, OR5I1, MOS, ITPKC, CSF2, SNRNP27, NCAM1, GSN-AS1, MFSD6, INE1, NPIPB3, MTMR12, RGR, BMP7, COX7C, UFL1, ACTR3, PLCH2, FBXL18, CHD2, DGKQ, UBE2D3, TGIF1,
BET1L, NPBWR2, ZSWIM1, DLEC1, MED9, CCDC33, PPFIA1, PAPPA2, ATXN2, FASLG, DPEP3, FER1L4, ADCK2, RNF122, BTRC, ATP6V1D, CYP2U1, LLPH, ZCCHC14, PAX1, H3C6, SKI, PRPS1, ZZEF1, ZBTB7B,
LOC100506935, CASK, MT4, SLC26A1, CTIF, CD160, NCR1, HLA-DOA, SLC7A4, WNT6, MRPL41, KLF17P1, OR2C1, CCR8, NPHP4, KLF13, LATS1, CCDC30, RDH8, ZER1, SPP1, GUCA1B, OCLM, ZNF611, SIT1

Down-regulated or lower (300):
MRM1, STK38L, TEDC2, RNF13, SNX4, COQ4, NFYC, CAT, RGS13, DRC8, WWOX, ENPP4, DHRS1, PAPOLG, CDCA3, MTG1, THNSL1, POLD1, PISD, KIF20B, ENOPH1, H2AX, CCDC28B, ATP11A, FOXM1,
EXO1, ARHGEF17, IFI44, PRORP, MATCAP2, TLL2, PCNT, RAB40C, SCYL3, NKRF, PRUNE1, DCUN1D4, ACSL5, HNRNPU, PKD1L1-AS1, MMP25, MYOF, FAS, PUF60, ZNF174, CDC6, ADRA1A, DUS2, NRIP1, NDUFS3,
NAP1L1, ALDOAP2, PIGC, PIH1D1, TREX1, CHD9, ACSL6, CIT, MGMT, ZHX3, PHF2, CD300A, S1PR1, ACTR1B, TUBGCP2, DMAC2L, MLST8, PPP2R5D, TIMM9, TAAR3P, TIMELESS, CAND1, AGR2, PILRB, EIF4E,
CDC25B, INPP5E, TUT1, ECHS1, PSMC3IP, CYP2A13, ZNF484, CCS, PIDD1, MIOS, SEC24D, RHOT1, E2F8, VPS13C, ETNK1, STAT5B, NUBPL, DUX4L8, UBE2E1, TASOR, TFDP1, TIMM10, GTF2H4, BTBD2, MAPK13,
PLCD1, PRMT1, COL8A1, RIGI, THAP9, RUNDC3B, AURKB, WDR48, SLC26A2, LEPR, FLT4, SPAG5, IAPP, AMDHD2, ARMCX4, SLC12A4, GPR27, TUBD1, GLMN, STK11, METTL13, RTF1, TFEC, MDFIC, MATR3,
BLVRA, MBL1P, CENPS, KCNE5, RASSF8, RAB3GAP2, EIF3J, CLDN10, E2F6, HROB, NENF, MLXIPL, THEM6, NAGLU, EIF2D, GCDH, MAT2B, TRIM48, SMARCA1, ZBTB7C, HIBCH, LY6G5C, TSPAN7, CHCHD7, GABRA3,
HSPA8, SIX1, TMCO1, LAP3, FRAS1, GBX2, C11orf58, APPBP2, BRCA2, ZNF821, CTDSP1, LSM5, RASA3, SPP2, DDX52, STUB1, NEIL3, DDX1, VBP1, STXBP2, PRKRIP1, GPR20, YEATS4, ADCYAP1R1, POLR3K,
TOPBP1, ITGA2B, SMC4, NKX6-1, CDC25C, RPN1, KIF22, NBN, MED21, CINP, SLC24A1, ETV7, MIS18BP1, SIVA1, DGKZ, CENPO, IL33, PLSCR3, SLF2, MAT1A, GRHPR, METTL4, RAB3D, IL1R1, SERPINB10,
ADAMTSL4, ERMAP, GALK2, ADAMTS3, ZC3H7A, ZNF175, ZNF516, RASSF2, KIF2C, S100A13, LINC00474, ZBTB14, CCNJ, SCRG1, SLC4A8, SNRPA, GCA, PTGIS, NECAB3, ATOSB, GRM8, RSBN1, CAV2, SAXO6, WDFY3,
SLC15A2, HSDL2, TCFL5, FAM174C, PIMREG, RASSF7, PRKAR1B, SMC1A, SGMS1, FBXL5, DALRD3, SOX3, SIM1, SLC14A2, SP100, NMNAT2, TCF12, PSME2, DHX58, RAB11FIP3, C14orf93, CACNB1, SLC25A11, HEBP1, CDC42EP4,
GLYAT, A4GALT, ARID4A, PRMT7, TLL1, MVD, SFXN1, SRPK2, URI1, UBAC1, FHL5, CENPA, SOCS7, ZBTB3, PCDHGA3, ADIPOR1, MAT2A, PABPN1, CELA2A, IPO9, IL12RB2, CPS1-IT1, METRN, FBXO21, LMO7,
NT5DC3, ABCA11P, SLC25A22, MAGEB1, RAD9A, PCNX1, PLK4, SAE1, SLC68A1, PRKAA2, FAM13C, ST3GAL6, SSTR5, RXYLT1, CAPN10, PTGIR, NUP160, SMC6, ERGIC2, TMCO6, CPSF6, ICAM5, ABCD2, POLA2, STRA6

Gene list: CDK11B knockdown 96h HT29
